CPC019 A549 24H-BRD-K55116708-10.0
Homo sapiens, Enrichr library LINCS L1000 Chem Pert

Set type: genes differentially expressed after treatment with a drug or compound
Resource: https://clue.io/

Up-regulated or higher (137):
- ABI2 (abl interactor 2)
- ABR (ABR activator of RhoGEF and GTPase)
- ACAA2 (acetyl-CoA acyltransferase 2)
- ACO2 (aconitase 2)
- ADAR (adenosine deaminase RNA specific)
- ADRA2B (adrenoceptor alpha 2B)
- AFF1 (ALF transcription elongation factor 1)
- AGBL5 (AGBL carboxypeptidase 5)
- AGPAT1 (1-acylglycerol-3-phosphate O-acyltransferase 1)
- AGRN (agrin)
- AGTR2 (angiotensin II receptor type 2)
- AKAP13 (A-kinase anchoring protein 13)
- ALG8 (ALG8 alpha-1,3-glucosyltransferase)
- ALOX5AP (arachidonate 5-lipoxygenase activating protein)
- ANGEL2 (angel homolog 2)
- ANKMY1 (ankyrin repeat and MYND domain containing 1)
- ANKRA2 (ankyrin repeat family A member 2)
- APLNR (apelin receptor)
- APLP1 (amyloid beta precursor like protein 1)
- APOE (apolipoprotein E)
- AQP1 (aquaporin 1 (Colton blood group))
- ARHGAP11A (Rho GTPase activating protein 11A)
- ARHGAP33 (Rho GTPase activating protein 33)
- ARHGAP35 (Rho GTPase activating protein 35)
- ARHGEF18 (Rho/Rac guanine nucleotide exchange factor 18)
- ARL4C (ARF like GTPase 4C)
- ARRB2 (arrestin beta 2)
- ARSD (arylsulfatase D)
- ATP1A1 (ATPase Na+/K+ transporting subunit alpha 1)
- ATP2B1 (ATPase plasma membrane Ca2+ transporting 1)
- ATP6V0A1 (ATPase H+ transporting V0 subunit a1)
- ATXN2L (ataxin 2 like)
- B2M (beta-2-microglobulin)
- BACE2 (beta-secretase 2)
- BAIAP2 (BAR/IMD domain containing adaptor protein 2)
- BCAP29 (B cell receptor associated protein 29)
- BCKDHB (branched chain keto acid dehydrogenase E1 subunit beta)
- BIN3-IT1 (BIN3 intronic transcript 1)
- BRD3OS (BRD3 opposite strand)
- BTBD7 (BTB domain containing 7)
- BTD (biotinidase)
- BTF3P11 (basic transcription factor 3 pseudogene 11)
- C6orf47 (chromosome 6 open reading frame 47)
- CACNA1D (calcium voltage-gated channel subunit alpha1 D)
- CAPRIN1 (cell cycle associated protein 1)
- CCDC30 (coiled-coil domain containing 30)
- CCDC59 (coiled-coil domain containing 59)
- CCNA2 (cyclin A2)
- CD24 (CD24 molecule)
- CD6 (CD6 molecule)
- CDC40 (cell division cycle 40)
- CHCHD7 (coiled-coil-helix-coiled-coil-helix domain containing 7)
- COCH (cochlin)
- COPS7B (COP9 signalosome subunit 7B)
- COPS8 (COP9 signalosome subunit 8)
- COPZ2 (coat protein complex I subunit zeta 2)
- CS (citrate synthase)
- CTNNA1 (catenin alpha 1)
- CYP4A11 (cytochrome P450 family 4 subfamily A member 11)
- DDX19A (DEAD-box helicase 19A)
- DHRS12 (dehydrogenase/reductase 12)
- DIP2A (DIP2 acetate--CoA ligase A)
- DKFZP434A062 (uncharacterized LOC26102)
- DNPH1 (2'-deoxynucleoside 5'-phosphate N-hydrolase 1)
- DPT (dermatopontin)
- DRD1 (dopamine receptor D1)
- EDEM3 (ER degradation enhancing alpha-mannosidase like protein 3)
- ELK1 (ETS transcription factor ELK1)
- EMC8 (ER membrane protein complex subunit 8)
- EMG1 (EMG1 N1-specific pseudouridine methyltransferase)
- EN1 (engrailed homeobox 1)
- EPOR (erythropoietin receptor)
- ESYT1 (extended synaptotagmin 1)
- ETAA1 (ETAA1 activator of ATR kinase)
- ETF1 (eukaryotic translation termination factor 1)
- FAM182B (family with sequence similarity 182 member B)
- FBXL12 (F-box and leucine rich repeat protein 12)
- FBXO24 (F-box protein 24)
- FNDC4 (fibronectin type III domain containing 4)
- FRZB (frizzled related protein)
- FSHB (follicle stimulating hormone subunit beta)
- FUBP1 (far upstream element binding protein 1)
- GABBR1 (gamma-aminobutyric acid type B receptor subunit 1)
- GCLC (glutamate-cysteine ligase catalytic subunit)
- GNAS (GNAS complex locus)
- GOLGA1 (golgin A1)
- GULP1 (GULP PTB domain containing engulfment adaptor 1)
- GYPA (glycophorin A (MNS blood group))
- H2BC21 (H2B clustered histone 21)
- HADHA (hydroxyacyl-CoA dehydrogenase trifunctional multienzyme complex subunit alpha)
- HEMK1 (HemK methyltransferase 1, mitochondrial release factors N(5)-glutamine)
- HIGD1B (HIG1 hypoxia inducible domain family member 1B)
- HMBS (hydroxymethylbilane synthase)
- HUNK (hormonally up-regulated Neu-associated kinase)
- HUS1 (HUS1 checkpoint clamp component)
- IKBKB (inhibitor of nuclear factor kappa B kinase subunit beta)
- IKBKE (inhibitor of nuclear factor kappa B kinase subunit epsilon)
- INPP1 (inositol polyphosphate-1-phosphatase)
- IRS1 (insulin receptor substrate 1)
- ITGA4 (integrin subunit alpha 4)
- ITPR1 (inositol 1,4,5-trisphosphate receptor type 1)
- IVD (isovaleryl-CoA dehydrogenase)
- LDB1 (LIM domain binding 1)
- LIG3 (DNA ligase 3)
- LMX1B (LIM homeobox transcription factor 1 beta)
- LRPAP1 (LDL receptor related protein associated protein 1)
- ME2 (malic enzyme 2)
- MEST (mesoderm specific transcript)
- MTMR1 (myotubularin related protein 1)
- NFKBIA (NFKB inhibitor alpha)
- NOS3 (nitric oxide synthase 3)
- NR2F6 (nuclear receptor subfamily 2 group F member 6)
- NRG1 (neuregulin 1)
- OGFRL1 (opioid growth factor receptor like 1)
- PATZ1 (POZ/BTB and AT hook containing zinc finger 1)
- PKP3 (plakophilin 3)
- POLD4 (DNA polymerase delta 4, accessory subunit)
- PPIG (peptidylprolyl isomerase G)
- PPIL2 (peptidylprolyl isomerase like 2)
- RELB (RELB proto-oncogene, NF-kB subunit)
- SLC5A6 (solute carrier family 5 member 6)
- SNX6 (sorting nexin 6)
- SNX7 (sorting nexin 7)
- TBC1D9B (TBC1 domain family member 9B)
- TCERG1 (transcription elongation regulator 1)
- TERF2IP (TERF2 interacting protein)
- TFPI (tissue factor pathway inhibitor)
- TMEM97 (transmembrane protein 97)
- TMPO (thymopoietin)
- TRIM2 (tripartite motif containing 2)
- VAV3 (vav guanine nucleotide exchange factor 3)
- VCAM1 (vascular cell adhesion molecule 1)
- XK (X-linked Kx blood group antigen, Kell and VPS13A binding protein)
- YME1L1 (YME1 like 1 ATPase)
- ZNF783 (zinc finger protein 783)
- ZNHIT2 (zinc finger HIT-type containing 2)
- ZNHIT6 (zinc finger HIT-type containing 6)

Down-regulated or lower (79):
APEH, EBAG9, PCM1, CD69, ATP2B2, ABHD2, KPNB1, TMEM267, STAT5B, REEP4, ALX3, BGN, TOP2A, PTPRJ, ASPN, KCTD5, HOXA11, SMYD3, HBB, KCND3, XYLB, EBP, DAXX, CETN2, EED,
ATP6V1E1, EIF4G1, HAX1, DPF2, ASAP2, RBPMS, PRR5, ATOX1, BMP8A, PLEKHH3, CLCA1, PKLR, GAS2, OR7C1, MBNL1, AHNAK, PDIA3, SH3BP5, ADRA1A, B3GALT1, ZNF365, BRF2, DNAI2, ADGRE3, BAZ2A,
SHB, HSPG2, NUDT21, MROH9, GPX2, SZRD1, ACSF2, SNHG20, AK2, ITCH, KPNA6, ABCD3, DNASE1L1, BBS4, USP14, IL16, EVI2B, OGT, ASXL2, STAMBP, AHSG, LAG3, ASGR1, CUL9, BLTP1,
CASP1, TUBB6, C7, CLN5
